Organism: Homo sapiens
Source: Harmonizome dataset LINCS L1000 CMAP Signatures of Differentially Expressed Genes for Small Molecules
Set type: small molecule perturbation
Association: gene-small molecule associations by differential expression of gene following small molecule perturbation
Measurement: gene expression by L1000 assay

Increased expression (135):
- BTG2 (BTG anti-proliferation factor 2)
- GRN (granulin precursor)
- RHOB (ras homolog family member B)
- KLF4 (KLF transcription factor 4)
- BHLHE40 (basic helix-loop-helix family member e40)
- TRIB1 (tribbles pseudokinase 1)
- SDC4 (syndecan 4)
- ASNS (asparagine synthetase (glutamine-hydrolyzing))
- ATF3 (activating transcription factor 3)
- ADO (2-aminoethanethiol dioxygenase)
- IER3 (immediate early response 3)
- SIK1 (salt inducible kinase 1)
- NFIL3 (nuclear factor, interleukin 3 regulated)
- LDLR (low density lipoprotein receptor)
- CEBPG (CCAAT enhancer binding protein gamma)
- AREG (amphiregulin)
- BEX4 (brain expressed X-linked 4)
- DUSP4 (dual specificity phosphatase 4)
- FOS (Fos proto-oncogene, AP-1 transcription factor subunit)
- INSIG1 (insulin induced gene 1)
- GADD45B (growth arrest and DNA damage inducible beta)
- MT1HL1 (metallothionein 1H like 1)
- PABPN1 (poly(A) binding protein nuclear 1)
- FOSB (FosB proto-oncogene, AP-1 transcription factor subunit)
- PLAU (plasminogen activator, urokinase)
- LIF (LIF interleukin 6 family cytokine)
- NFKBIA (NFKB inhibitor alpha)
- CADM1 (cell adhesion molecule 1)
- BTG1 (BTG anti-proliferation factor 1)
- MT1H (metallothionein 1H)
- TNFAIP3 (TNF alpha induced protein 3)
- HLA-G (major histocompatibility complex, class I, G)
- APOBEC3B (apolipoprotein B mRNA editing enzyme catalytic subunit 3B)
- CDKN1A (cyclin dependent kinase inhibitor 1A)
- EREG (epiregulin)
- DUSP2 (dual specificity phosphatase 2)
- CRISPLD2 (cysteine rich secretory protein LCCL domain containing 2)
- CLEC11A (C-type lectin domain containing 11A)
- PLK3 (polo like kinase 3)
- HCP5 (HLA complex P5)
- MT1F (metallothionein 1F)
- CGRRF1 (cell growth regulator with ring finger domain 1)
- MYC (MYC proto-oncogene, bHLH transcription factor)
- ARG2 (arginase 2)
- MT1X (metallothionein 1X)
- TNFRSF12A (TNF receptor superfamily member 12A)
- NR4A1 (nuclear receptor subfamily 4 group A member 1)
- FOSL1 (FOS like 1, AP-1 transcription factor subunit)
- ADORA2B (adenosine A2b receptor)
- F3 (coagulation factor III, tissue factor)
- MCL1 (MCL1 apoptosis regulator, BCL2 family member)
- SCG5 (secretogranin V)
- JUNB (JunB proto-oncogene, AP-1 transcription factor subunit)
- PHLDA2 (pleckstrin homology like domain family A member 2)
- GADD45A (growth arrest and DNA damage inducible alpha)
- NEFL (neurofilament light chain)
- ICAM1 (intercellular adhesion molecule 1)
- CAPN2 (calpain 2)
- EGR3 (early growth response 3)
- PRNP (prion protein (Kanno blood group))
- MINDY1 (MINDY lysine 48 deubiquitinase 1)
- CCL5 (C-C motif chemokine ligand 5)
- TMEM158 (transmembrane protein 158)
- CXCL8 (C-X-C motif chemokine ligand 8)
- DHCR24 (24-dehydrocholesterol reductase)
- EGR1 (early growth response 1)
- MT1E (metallothionein 1E)
- GEM (GTP binding protein overexpressed in skeletal muscle)
- RRP8 (ribosomal RNA processing 8)
- PCK2 (phosphoenolpyruvate carboxykinase 2, mitochondrial)
- SOX9 (SRY-box transcription factor 9)
- SLC2A6 (solute carrier family 2 member 6)
- MT1G (metallothionein 1G)
- DUSP6 (dual specificity phosphatase 6)
- HSPA6 (heat shock protein family A (Hsp70) member 6)
- S100A6 (S100 calcium binding protein A6)
- KDM3A (lysine demethylase 3A)
- HLA-A (major histocompatibility complex, class I, A)
- CDC42EP3 (CDC42 effector protein 3)
- CCN2 (cellular communication network factor 2)
- DUSP5 (dual specificity phosphatase 5)
- PMAIP1 (phorbol-12-myristate-13-acetate-induced protein 1)
- KRT18 (keratin 18)
- IFITM1 (interferon induced transmembrane protein 1)
- MT2A (metallothionein 2A)
- CHAC1 (ChaC glutathione specific gamma-glutamylcyclotransferase 1)
- CCNB1IP1 (cyclin B1 interacting protein 1)
- HMOX1 (heme oxygenase 1)
- PHLDA1 (pleckstrin homology like domain family A member 1)
- UPP1 (uridine phosphorylase 1)
- EPHA2 (EPH receptor A2)
- VEGFA (vascular endothelial growth factor A)
- DDIT4 (DNA damage inducible transcript 4)
- ABHD4 (abhydrolase domain containing 4, N-acyl phospholipase B)
- SAT1 (spermidine/spermine N1-acetyltransferase 1)
- KLF6 (KLF transcription factor 6)
- DDIT3 (DNA damage inducible transcript 3)
- IER2 (immediate early response 2)
- DUSP3 (dual specificity phosphatase 3)
- HERPUD1 (homocysteine inducible ER protein with ubiquitin like domain 1)
- DUSP1 (dual specificity phosphatase 1)
- HLA-B (major histocompatibility complex, class I, B)
- MICAL2 (microtubule associated monooxygenase, calponin and LIM domain containing 2)
- PNKP (polynucleotide kinase 3'-phosphatase)
- AZGP1 (alpha-2-glycoprotein 1, zinc-binding)
- LMNA (lamin A/C)
- IGFBP7 (insulin like growth factor binding protein 7)
- ABHD3 (abhydrolase domain containing 3, phospholipase)
- CEBPD (CCAAT enhancer binding protein delta)
- TNFAIP2 (TNF alpha induced protein 2)
- WDR45 (WD repeat domain 45)
- OGT (O-linked N-acetylglucosamine (GlcNAc) transferase)
- MOXD1 (monooxygenase DBH like 1)
- HLA-F (major histocompatibility complex, class I, F)
- ADH1B (alcohol dehydrogenase 1B (class I), beta polypeptide)
- 1060P11.3
- ALB (albumin)
- MXRA7 (matrix remodeling associated 7)
- EFNA1 (ephrin A1)
- KLF10 (KLF transcription factor 10)
- JUN (Jun proto-oncogene, AP-1 transcription factor subunit)
- HBEGF (heparin binding EGF like growth factor)
- ENO2 (enolase 2)
- ZFP36 (ZFP36 zinc finger CCCH-type)
- VAMP1 (vesicle associated membrane protein 1)
- PPP1R15A (protein phosphatase 1 regulatory subunit 15A)
- RGS3 (regulator of G protein signaling 3)
- CCN1 (cellular communication network factor 1)
- BIK (BCL2 interacting killer)
- HLA-C (major histocompatibility complex, class I, C)
- ISG20 (interferon stimulated exonuclease gene 20)
- RFX5 (regulatory factor X5)
- MAFF (MAF bZIP transcription factor F)
- TSC22D3 (TSC22 domain family member 3)
- EGR2 (early growth response 2)

Decreased expression (96):
ABCG2, ARL6IP5, ASPM, ATP2B4, AURKA, BAZ1A, BCLAF1, CA12, CD55, CDC25A, CENPF, CEP350, CLCN3, CNOT4, CREBBP, CUX1, CXCL5, DDX10, EMX2, ENPP2, ESR1, FASTKD5, GATA3, GRIA2, H2BC8,
HERC1, HSPB8, IGF1R, INTS3, KAT6A, KAT6B, KIAA0485, KIDINS220, KIF14, KPNA2, KPNB1, LGR4, MAP7, MECOM, MKI67, MRTFB, MYH10, NCOA3, NFIB, NR2F2, NRCAM, NRIP1, NTS, PBX1, PHACTR2,
PHIP, PIK3C2B, PIK3R1, PIK3R4, PLCB1, PLEKHA5, PODXL, POLE2, PPP3CA, PRKCD, PRRC2C, PTK2, RAPGEF2, REV3L, S100A8, SACM1L, SFPQ, SLC1A1, SLC39A8, SLC47A1, SMARCC1, SPTBN1, TASOR, TBC1D4, TCF4,
TFF1, TGFBR2, TIAM1, TLE1, TMEM100, TMEM47, TOP2B, TRIM24, TSEN2, TSPAN12, TSPAN13, TSPAN7, UBR5, USP6NL, USP7, WNT5A, ZC3H4, ZC3HAV1, ZMIZ1, ZMYM2, ZMYND8

Gene set: BRD-A02481876_Importazole_MCF7_6.0_h_60.0_um
